# CPC013 A375 6H-BRD-K64606589-10.0

Organism: Homo sapiens
Source: Enrichr library LINCS L1000 Chem Pert
Set type: genes differentially expressed after treatment with a drug or compound
Resource: https://clue.io/

Up-regulated or higher (118):
CPNE3, CREG1, AGRN, CD8B, ANXA11, FOXC2, AURKA, BAIAP2, PAGR1, SLC25A4, BNIP3, PLS1, ITPK1, ALDH7A1, COPZ2, ARHGAP28, ANGEL2, TGFB2, CDKN2A, PPIG, PNLIPRP2, INE1, HFE, BAP1, KLHL35,
REEP4, FBXL12, NOLC1, RARB, ENPP1, NR0B2, LHX1, MIF, BRD4, ANKRA2, MCOLN1, PDE6G, LAP3, C10orf95, HBS1L, CHRDL1, COPS8, C1orf35, CDC14B, ATP6V1F, APBA1, ADCK2, NAXD, NUDT21, HLTF,
FBXO24, STUM, CCDC144A, TGOLN2, CREBL2, ABRAXAS2, NPY, IL16, TRIM2, CMPK1, RETREG2, GLI2, MAP3K4, CCND1, ETV2, MELK, NR0B1, CYP51A1, CA12, AHCYL2, CLOCK, BHMT2, NRG1, CCKBR, C1QB,
CCNA1, APOA1, C1QA, DKK3, CLEC1B, ARSD, PLSCR3, DST, STK10, ALDOA, FUT1, STX1A, APMAP, ALAD, FAM182B, ZNF586, ABR, DSG2, EPOR, AKR1C2, LAMA3, BTF3P11, CD33, ITGB3, CHMP4A,
NR2F6, BATF, ALDH9A1, GNB5, APOE, GNAQ, EPS8L1, MTERF3, ARIH1, CRISP1, PPP2R5D, ADRA1A, APEH, PLXND1, IDS, ST3GAL6, COL18A1, CD2BP2

Down-regulated or lower (50):
- GABRR2 (gamma-aminobutyric acid type A receptor subunit rho2)
- FOXG1 (forkhead box G1)
- CROCCP2 (CROCC pseudogene 2)
- FGA (fibrinogen alpha chain)
- AGK (acylglycerol kinase)
- AP3D1 (adaptor related protein complex 3 subunit delta 1)
- AASDHPPT (aminoadipate-semialdehyde dehydrogenase-phosphopantetheinyl transferase)
- ACYP2 (acylphosphatase 2)
- ADM (adrenomedullin)
- JMJD6 (jumonji domain containing 6, arginine demethylase and lysine hydroxylase)
- ZNF395 (zinc finger protein 395)
- BLK (BLK proto-oncogene, Src family tyrosine kinase)
- HNRNPA3P1 (heterogeneous nuclear ribonucleoprotein A3 pseudogene 1)
- ARHGAP33 (Rho GTPase activating protein 33)
- ACTR2 (actin related protein 2)
- FAM149B1 (family with sequence similarity 149 member B1)
- SH3BP5 (SH3 domain binding protein 5)
- HFE (homeostatic iron regulator)
- PCM1 (pericentriolar material 1)
- ASGR2 (asialoglycoprotein receptor 2)
- LINC01565 (long independently transcribed non-coding RNA 1565)
- BHLHE40 (basic helix-loop-helix family member e40)
- CBS (cystathionine beta-synthase)
- CYP2A7P1 (cytochrome P450 family 2 subfamily A member 7 pseudogene 1)
- HBB (hemoglobin subunit beta)
- CLEC7A (C-type lectin domain containing 7A)
- CD207 (CD207 molecule)
- HLA-DMA (major histocompatibility complex, class II, DM alpha)
- RUVBL1 (RuvB like AAA ATPase 1)
- TNPO2 (transportin 2)
- CISD1 (CDGSH iron sulfur domain 1)
- DDX3X (DEAD-box helicase 3 X-linked)
- BPHL (biphenyl hydrolase like)
- BMP4 (bone morphogenetic protein 4)
- CMAHP (cytidine monophospho-N-acetylneuraminic acid hydroxylase, pseudogene)
- BRCA2 (BRCA2 DNA repair associated)
- NRP2 (neuropilin 2)
- HILPDA (hypoxia inducible lipid droplet associated)
- CCNB2 (cyclin B2)
- DMAC2L (distal membrane arm assembly component 2 like)
- BECN1 (beclin 1)
- C2CD2 (C2 calcium dependent domain containing 2)
- FOXI1 (forkhead box I1)
- RFX5 (regulatory factor X5)
- EIF5A (eukaryotic translation initiation factor 5A)
- JPT2 (Jupiter microtubule associated homolog 2)
- CSPG5 (chondroitin sulfate proteoglycan 5)
- H3C8 (H3 clustered histone 8)
- METRN (meteorin, glial cell differentiation regulator)
- GAPDH (glyceraldehyde-3-phosphate dehydrogenase)
